CPC006 HT29 24H-BRD-K54256913-10.0
Homo sapiens, Enrichr library LINCS L1000 Chem Pert

Set type: genes differentially expressed after treatment with a drug or compound
Resource: https://clue.io/

Up-regulated or higher (106):
- ABCF2 (ATP binding cassette subfamily F member 2)
- ABR (ABR activator of RhoGEF and GTPase)
- ACOT13 (acyl-CoA thioesterase 13)
- ACSL5 (acyl-CoA synthetase long chain family member 5)
- ADA (adenosine deaminase)
- ANKRD27 (ankyrin repeat domain 27)
- APAF1 (apoptotic peptidase activating factor 1)
- ARL6IP4 (ARF like GTPase 6 interacting protein 4)
- ATP2A3 (ATPase sarcoplasmic/endoplasmic reticulum Ca2+ transporting 3)
- ATP2B3 (ATPase plasma membrane Ca2+ transporting 3)
- BCKDHB (branched chain keto acid dehydrogenase E1 subunit beta)
- C6orf120 (chromosome 6 open reading frame 120)
- CCND2 (cyclin D2)
- CDX4 (caudal type homeobox 4)
- CEP104 (centrosomal protein 104)
- CETN3 (centrin 3)
- COL2A1 (collagen type II alpha 1 chain)
- COX7C (cytochrome c oxidase subunit 7C)
- CPA1 (carboxypeptidase A1)
- CPA2 (carboxypeptidase A2)
- CRYGB (crystallin gamma B)
- CUL4B (cullin 4B)
- DDX31 (DEAD-box helicase 31)
- DECR2 (2,4-dienoyl-CoA reductase 2)
- DTX2 (deltex E3 ubiquitin ligase 2)
- ELMO1 (engulfment and cell motility 1)
- FAT2 (FAT atypical cadherin 2)
- GJB3 (gap junction protein beta 3)
- GOLGB1 (golgin B1)
- GTPBP8 (GTP binding protein 8)
- HROB (homologous recombination factor with OB-fold)
- IDS (iduronate 2-sulfatase)
- IDUA (alpha-L-iduronidase)
- IFNGR1 (interferon gamma receptor 1)
- IFNW1 (interferon omega 1)
- IFT81 (intraflagellar transport 81)
- IL6ST (interleukin 6 cytokine family signal transducer)
- ITGB2 (integrin subunit beta 2)
- ITGB5 (integrin subunit beta 5)
- IVD (isovaleryl-CoA dehydrogenase)
- KAZALD1 (Kazal type serine peptidase inhibitor domain 1)
- KCNJ12 (potassium inwardly rectifying channel subfamily J member 12)
- LAMB4 (laminin subunit beta 4)
- LAMP2 (lysosome associated membrane protein 2)
- LINC00574 (long independently transcribed non-coding RNA 574)
- LST1 (leukocyte specific transcript 1)
- MAP2K2 (mitogen-activated protein kinase kinase 2)
- MAPK1IP1L (mitogen-activated protein kinase 1 interacting protein 1 like)
- MEIS3P1 (Meis homeobox 3 pseudogene 1)
- MLEC (malectin)
- MT1G (metallothionein 1G)
- MTCL2 (microtubule crosslinking factor 2)
- MTMR7 (myotubularin related protein 7)
- NBR1 (NBR1 autophagy cargo receptor)
- NCR3 (natural cytotoxicity triggering receptor 3)
- NEU2 (neuraminidase 2)
- NPTN (neuroplastin)
- NPTX1 (neuronal pentraxin 1)
- NR3C1 (nuclear receptor subfamily 3 group C member 1)
- NR3C2 (nuclear receptor subfamily 3 group C member 2)
- OXCT1 (3-oxoacid CoA-transferase 1)
- PDE4A (phosphodiesterase 4A)
- PDK3 (pyruvate dehydrogenase kinase 3)
- PGAM1 (phosphoglycerate mutase 1)
- PHKA1 (phosphorylase kinase regulatory subunit alpha 1)
- PMM2 (phosphomannomutase 2)
- PREP (prolyl endopeptidase)
- PROM1 (prominin 1)
- PRPF18 (pre-mRNA processing factor 18)
- PRUNE1 (prune exopolyphosphatase 1)
- PTPN21 (protein tyrosine phosphatase non-receptor type 21)
- PVALB (parvalbumin)
- PVR (PVR cell adhesion molecule)
- RAB11A (RAB11A, member RAS oncogene family)
- RBM42 (RNA binding motif protein 42)
- RPN1 (ribophorin I)
- SGF29 (SAGA complex associated factor 29)
- TAF1A (TATA-box binding protein associated factor, RNA polymerase I subunit A)
- TBC1D1 (TBC1 domain family member 1)
- TCF3 (transcription factor 3)
- TCF7 (transcription factor 7)
- TFDP1 (transcription factor Dp-1)
- TGFB2 (transforming growth factor beta 2)
- TMEM158 (transmembrane protein 158)
- TMT1A (thiol methyltransferase 1A)
- TNNT3 (troponin T3, fast skeletal type)
- TOMM34 (translocase of outer mitochondrial membrane 34)
- TRMT5 (tRNA methyltransferase 5)
- UBOX5 (U-box domain containing 5)
- USP15 (ubiquitin specific peptidase 15)
- ZNF512B (zinc finger protein 512B)
- ZNF783 (zinc finger protein 783)
- ZNF787 (zinc finger protein 787)
- ZNF79 (zinc finger protein 79)
- ZNHIT2 (zinc finger HIT-type containing 2)
- ZNHIT3 (zinc finger HIT-type containing 3)
- ZNHIT6 (zinc finger HIT-type containing 6)
- ZRSR2 (zinc finger CCCH-type, RNA binding motif and serine/arginine rich 2)
- ZSCAN12 (zinc finger and SCAN domain containing 12)
- ZSCAN16 (zinc finger and SCAN domain containing 16)
- ZSCAN5A (zinc finger and SCAN domain containing 5A)
- ZSWIM1 (zinc finger SWIM-type containing 1)
- ZWINT (ZW10 interacting kinetochore protein)
- ZXDB (zinc finger X-linked duplicated B)
- ZYX (zyxin)
- ZZEF1 (zinc finger ZZ-type and EF-hand domain containing 1)

Down-regulated or lower (109):
- ABCA1 (ATP binding cassette subfamily A member 1)
- ACTB (actin beta)
- ADCY2 (adenylate cyclase 2)
- ALDH18A1 (aldehyde dehydrogenase 18 family member A1)
- ANO10 (anoctamin 10)
- APBB2 (amyloid beta precursor protein binding family B member 2)
- APOOL (apolipoprotein O like)
- AQP1 (aquaporin 1 (Colton blood group))
- ARMCX6 (armadillo repeat containing X-linked 6)
- ARRB2 (arrestin beta 2)
- ASIC2 (acid sensing ion channel subunit 2)
- ASMT (acetylserotonin O-methyltransferase)
- ATF4 (activating transcription factor 4)
- ATP2A3 (ATPase sarcoplasmic/endoplasmic reticulum Ca2+ transporting 3)
- ATXN7L1 (ataxin 7 like 1)
- AURKA (aurora kinase A)
- BABAM2 (BRISC and BRCA1 A complex member 2)
- BHLHE40 (basic helix-loop-helix family member e40)
- BLK (BLK proto-oncogene, Src family tyrosine kinase)
- BMP15 (bone morphogenetic protein 15)
- BNC2 (basonuclin zinc finger protein 2)
- BRAP (BRCA1 associated protein)
- CA4 (carbonic anhydrase 4)
- CALCRL (calcitonin receptor like receptor)
- CAPRIN1 (cell cycle associated protein 1)
- CASKIN2 (CASK interacting protein 2)
- CASP10 (caspase 10)
- CCDC15 (coiled-coil domain containing 15)
- CCDC33 (coiled-coil domain containing 33)
- CCDC40 (coiled-coil domain 40 molecular ruler complex subunit)
- CCL5 (C-C motif chemokine ligand 5)
- CCPG1 (cell cycle progression 1)
- CD58 (CD58 molecule)
- CD7 (CD7 molecule)
- CDX1 (caudal type homeobox 1)
- CENPM (centromere protein M)
- CEP85 (centrosomal protein 85)
- CEP97 (centrosomal protein 97)
- CES3 (carboxylesterase 3)
- CLDN11 (claudin 11)
- CLTC (clathrin heavy chain)
- COPB2 (coat protein complex I subunit beta 2)
- CYP1A1 (cytochrome P450 family 1 subfamily A member 1)
- DCP1A (decapping mRNA 1A)
- DCPS (decapping enzyme, scavenger)
- DDX10 (DEAD-box helicase 10)
- DEFB1 (defensin beta 1)
- DHX9 (DExH-box helicase 9)
- DOP1A (DOP1 leucine zipper like protein A)
- DR1 (down-regulator of transcription 1)
- DRD1 (dopamine receptor D1)
- DUSP3 (dual specificity phosphatase 3)
- EDF1 (endothelial differentiation related factor 1)
- EHBP1 (EH domain binding protein 1)
- EHMT1 (euchromatic histone lysine methyltransferase 1)
- EIF4E2 (eukaryotic translation initiation factor 4E family member 2)
- ELAVL4 (ELAV like RNA binding protein 4)
- ERN1 (endoplasmic reticulum to nucleus signaling 1)
- ESR1 (estrogen receptor 1)
- EXOSC4 (exosome component 4)
- FOXA2 (forkhead box A2)
- GADD45A (growth arrest and DNA damage inducible alpha)
- GINS1 (GINS complex subunit 1)
- GIT2 (GIT ArfGAP 2)
- GLP2R (glucagon like peptide 2 receptor)
- GMCL1 (germ cell-less 1, spermatogenesis associated)
- GNAS (GNAS complex locus)
- GPX1 (glutathione peroxidase 1)
- H4C4 (H4 clustered histone 4)
- HDAC6 (histone deacetylase 6)
- HSPH1 (heat shock protein family H (Hsp110) member 1)
- ICAM3 (intercellular adhesion molecule 3)
- INF2 (inverted formin 2)
- ING1 (inhibitor of growth family member 1)
- IQGAP1 (IQ motif containing GTPase activating protein 1)
- IQSEC3 (IQ motif and Sec7 domain ArfGEF 3)
- KAT6A (lysine acetyltransferase 6A)
- LLPH (LLP homolog, long-term synaptic facilitation factor)
- LSR (lipolysis stimulated lipoprotein receptor)
- MELK (maternal embryonic leucine zipper kinase)
- MTCL1 (microtubule crosslinking factor 1)
- MVB12B (multivesicular body subunit 12B)
- MYL9 (myosin light chain 9)
- NMT1 (N-myristoyltransferase 1)
- PGRMC1 (progesterone receptor membrane component 1)
- PMS2P3 (PMS1 homolog 2, mismatch repair system component pseudogene 3)
- RAB27A (RAB27A, member RAS oncogene family)
- RBM15B (RNA binding motif protein 15B)
- RECK (reversion inducing cysteine rich protein with kazal motifs)
- REEP5 (receptor accessory protein 5)
- REX1BD (required for excision 1-B domain containing)
- RLBP1 (retinaldehyde binding protein 1)
- SESN1 (sestrin 1)
- SMNDC1 (survival motor neuron domain containing 1)
- SPAG7 (sperm associated antigen 7)
- SQOR (sulfide quinone oxidoreductase)
- SYPL1 (synaptophysin like 1)
- TM9SF3 (transmembrane 9 superfamily member 3)
- TMEM242 (transmembrane protein 242)
- TNIP1 (TNFAIP3 interacting protein 1)
- TOPBP1 (DNA topoisomerase II binding protein 1)
- TP53BP1 (tumor protein p53 binding protein 1)
- TSPAN3 (tetraspanin 3)
- URI1 (URI1 prefoldin like chaperone)
- WNT6 (Wnt family member 6)
- YRDC (yrdC N6-threonylcarbamoyltransferase domain containing)
- ZBTB3 (zinc finger and BTB domain containing 3)
- ZNF451 (zinc finger protein 451)
- ZNF862 (zinc finger protein 862)
